Organism: Homo sapiens
Source: Harmonizome dataset LINCS L1000 CMAP Chemical Perturbation Consensus Signatures
Set type: small molecule perturbation
Association: gene-small molecule associations by differential expression of gene following small molecule perturbation
Measurement: gene expression by L1000 assay

Increased expression (342):
LCN1, KAZALD1, SERTAD3, SCNN1D, TRPC3, UTS2, FBXL15, LMX1B, EYA4, H2AC13, FGF17, PRDM16, PDE1A, CCDC92, SLC16A6, CAMK1, BAG1, FARS2, ACSM1, MBL1P, RAB40AL, LFNG, AGMAT, IRGC, NRIP2,
FSCN2, H3C1, AP4M1, SIX1, ASAP2, H2BC14, SLC12A4, HOXD12, NECAB3, CGA, FZD2, ASB13, PRDM8, WNT11, AGBL5, KCNJ12, PIGQ, LHX5, GZMM, UPK3A, MZT2A, CUEDC2, GLB1L, SCCPDH, KLRF1,
LHX1, FOXC2, GBX2, OR1A1, PEX10, NEU2, SULT1C2, COX15, PAOX, GSC2, INO80B, GPR68, HCRT, STK39, BABAM2, FZD10, IFT54, MYL5, AMDHD2, TSKU, STK25, FN3K, RPP30, PPP1R37, KCNK12,
MAGEB3, H2BC3, BMP2, HAPLN2, IFI35, PCDHB11, TMC7, HYI, RNF126P1, GRIN2D, NDUFS6, ENDOG, PTGES, RAG2, CXCR4, KCNJ9, FBXO40, MUL1, DCC, C12orf43, PCBP4, FBXW10B, TTLL1, TPK1, C22orf31,
MTNR1A, OSBPL7, HCN2, KCNC2, VSX1, DNAJC17, UBXN1, MTMR2, R3HCC1, ABHD14A, BMP5, LATS1, GNGT1, NME3, MATN4, DNASE1L1, EXO5, UBIAD1, NOL10, PSORS1C1, NEUROG1, SNX17, MYL6B, PPM1H, CD160,
TRPC5, TMEM222, TRIM29, NPVF, MAPK4, MAGED2, SLC25A42, CRTAC1, CHML, BCL7C, PCDHB6, TSSC4, TMEM127, BIN1, BEST1, GATB, URM1, PBOV1, ANKLE2, ELMO3, H3-4, SCAND1, MRPL28, WDR70, CCNJ,
DTYMK, POU3F3, ERAL1, LLPH, PJA1, GABRG3, CRYBB3, RAB8A, CAVIN3, NHP2, FGF8, ACADL, CALHM2, CDX4, ASPSCR1, BTG2-DT, CLEC10A, LAGE3, USP49, MLST8, NUDT18, FBXW4, GLP2R, HACL2, PUS1,
GRTP1, GTF2IRD1, CPQ, STK16, UNKL, NPM3, ZIC4, LAMC3, LMAN1L, TMUB2, KDM4D, CXCL14, CACNA1G, PSTPIP1, TMEM121, TAS2R9, RFXANK, TNNT3, PIGT, CDKAL1, PHB2, NTN3, EMP3, HHIPL2, FRZB,
SHOX2, CRYBA1, MXD4, ASXL1, ATIC, NEUROD4, ST3GAL4, MCMBP, TEX28, ZDHHC24, BTBD7, TBC1D22A, ARHGEF5, PARN, LPAR6, RELB, PODXL2, DHRS12, MAPK3, SRPX2, HMCES, ATP9B, SLC1A7, DPM2, LETMD1,
THAP4, ATRAID, NAALADL1, SPPL2B, S1PR5, KCNJ3, ATPAF2, SMUG1, EIF4A1, MYOZ3, MGMT, NR2C1, ZNF785, TGFBRAP1, SIM1, CCDC106, PDCD2, MYRIP, ABO, NUBP1, GDAP1, NMUR1, NRL, GPR39, RTEL1,
CD226, TMLHE, C3orf18, TNFRSF14, H2AC14, DRG2, PAX3, GCFC2, CACNA1S, POP5, ACVR1, SCN1B, ARMH3, DCPS, ARPC4, PLEKHA4, DECR2, UBE2D4, P2RY6, GFER, CEP295, ATP2A1, PRKN, PRMT1, MAD1L1,
ZIC1, TNP1, SMARCAL1, CEP164, ADGRV1, DOLK, MTRF1L, P3H3, PRMT7, SOX1, TAS2R10, HS1BP3, EIF3G, ATP1B4, KERA, NTN1, PRDM9, TULP1, CIAO1, HOXA7, NELFB, C5AR2, TNFRSF10C, FBXO2, SPHK1,
NAA10, GEMIN7, NCOA2, COQ7, ZNF771, APOBEC3F, H1-1, CENPO, SPON2, SERPINB6, QSER1, TNMD, TSR2, CEP112, DUX4L8, PCDHA10, WDR13, FNDC8, PRR4, P3H1, MRPS18C, OR1A2, LYPD1, NNMT, NCR1,
GPC3, MDK, OR3A2, SLC68A1, ZNHIT2, SOWAHC, BST2, MCRS1, LBX1, TBX2, LIPC, ZNF428, HHAT, PCDHA5, THOC6, MRPL24, FZD9

Decreased expression (195):
RPL30, PHKB, RPL39, SEC24D, TEX2, RPS24, HIPK1, LTN1, VAV3, SEC23B, EFCAB14, WDR26, NUMB, AK4, HSPA13, ATRN, SMC4, SEC62, RPS15, DBT, ZER1, PTK2B, TNS1, PLS1, SEC61G,
C2CD2L, BCHE, TJP1, RAD21, RPS4X, CADPS2, SYPL1, ZFR, MAP2K1, USO1, MCFD2, MAPK1IP1L, DMXL2, YBX1, ESRP1, GGH, RNF11, MACIR, RPL17, INPP5A, LIMK2, BET1, SCUBE3, RPL27, DOCK4,
LRRC59, ANKS1B, UBE2H, KCND2, SLC7A7, ARCN1, HIVEP1, RPS27, PKD1, PRRC1, RRAGA, PAWR, USP15, GCC1, SLC23A2, SERP1, RFPL3, SYBU, FBXO34, VSNL1, CYP27B1, SLC35E2B, MYD88, NOS1AP, ZIM2,
ENGASE, USP33, FNBP1, STIMATE, PLAAT1, PJA2, PADI2, BTN2A2, SLBP, CXADR, RPL39L, IDS, DENND4C, RYR2, DPP6, BAHD1, RPS13, ARHGAP33, RPLP1, INHBC, GABBR1, SQOR, SERPINB10, RPP38, BNIP2,
SERPINB7, TMED5, HK3, SLC15A2, IFFO1, ARRB2, SNX27, RPS14, KDM5B, HSD17B4, TARS1, PTPRO, RUBCNL, RPL9, FIP1L1, MYB, DNAJB9, DICER1, AKAP17A, RASSF2, ANKRD46, RHOT1, HDHD5, TPT1, VTCN1,
THBS2, KTN1, GSTA4, NTNG1, PEX11A, TCP1, MACROH2A1, SLC13A3, CYP4B1, SLC36A1, MYO5C, WASF3, TMED10, GPBP1L1, GOLGA4, NOTCH4, FAM163A, IRS2, NPHP4, DDX3X, ADIPOR1, MLXIP, UBE3C, ITIH4, RPS7,
SCAMP5, FBXW11, LLGL2, KDM4C, EEF1AKMT3, ZNF281, LAIR1, GFPT1, AQP2, SF3A1, AOC3, GLS2, RIOK3, UBR2, WASHC5, MRTFA, BUB1B, KDM7A, API5, CAV1, MBTPS1, TUFT1, PIAS1, INSIG2, GBE1,
SEC14L1, GCLC, PAPOLA, AZIN1, CYP21A2, CAB39, ACAP2, NCF2, SCAMP1, RPS23, ALDH9A1, RPLP0, SIPA1L1, CYP17A1, ANKRD11, ODAD2, JAG1, ARHGEF6, AKTIP, RHCE

Gene set: BRD-K50815029
